Gene set: CPC001 HA1E 24H-benzo[a]pyrene-10.0
Species: Homo sapiens
Database: Enrichr library LINCS L1000 Chem Pert
Set type: genes differentially expressed after treatment with a drug or compound
Resource: https://clue.io/

Up-regulated or higher (51):
- CPNE6 (copine 6)
- FRS2 (fibroblast growth factor receptor substrate 2)
- ASB6 (ankyrin repeat and SOCS box containing 6)
- CD81 (CD81 molecule)
- ABCA1 (ATP binding cassette subfamily A member 1)
- NUP214 (nucleoporin 214)
- DYRK2 (dual specificity tyrosine phosphorylation regulated kinase 2)
- ZNF816 (zinc finger protein 816)
- CCNI (cyclin I)
- ZNF813 (zinc finger protein 813)
- TMEM50A (transmembrane protein 50A)
- ZNF329 (zinc finger protein 329)
- PTPRF (protein tyrosine phosphatase receptor type F)
- ANK2 (ankyrin 2)
- CD58 (CD58 molecule)
- EP300 (EP300 lysine acetyltransferase)
- ANKRD12 (ankyrin repeat domain 12)
- AP2B1 (adaptor related protein complex 2 subunit beta 1)
- LPAL2 (lipoprotein(a) like 2 (pseudogene))
- CCL5 (C-C motif chemokine ligand 5)
- CMPK1 (cytidine/uridine monophosphate kinase 1)
- CLEC1B (C-type lectin domain family 1 member B)
- AVIL (advillin)
- CASKIN2 (CASK interacting protein 2)
- APOOL (apolipoprotein O like)
- HACD3 (3-hydroxyacyl-CoA dehydratase 3)
- CDK13 (cyclin dependent kinase 13)
- ATXN2L (ataxin 2 like)
- HSPA1A (heat shock protein family A (Hsp70) member 1A)
- ACSL5 (acyl-CoA synthetase long chain family member 5)
- DDX3X (DEAD-box helicase 3 X-linked)
- FGFR2 (fibroblast growth factor receptor 2)
- ARF4 (ARF GTPase 4)
- CTTN (cortactin)
- APOE (apolipoprotein E)
- CCR3 (C-C motif chemokine receptor 3)
- ALDH9A1 (aldehyde dehydrogenase 9 family member A1)
- KCNJ1 (potassium inwardly rectifying channel subfamily J member 1)
- ACOT7 (acyl-CoA thioesterase 7)
- H3C8 (H3 clustered histone 8)
- CEP97 (centrosomal protein 97)
- KCNMA1 (potassium calcium-activated channel subfamily M alpha 1)
- DGCR6L (DiGeorge syndrome critical region gene 6 like)
- BTN3A3 (butyrophilin subfamily 3 member A3)
- BPESC1 (blepharophimosis, epicanthus inversus and ptosis candidate 1)
- ALMS1 (ALMS1 centrosome and basal body associated protein)
- AKT3 (AKT serine/threonine kinase 3)
- ANGPT2 (angiopoietin 2)
- CRB1 (crumbs cell polarity complex component 1)
- CPNE3 (copine 3)
- ALDOA (aldolase, fructose-bisphosphate A)

Down-regulated or lower (52):
- AASS (aminoadipate-semialdehyde synthase)
- ADCY2 (adenylate cyclase 2)
- ADH5 (alcohol dehydrogenase 5 (class III), chi polypeptide)
- AFF1 (ALF transcription elongation factor 1)
- AGL (amylo-alpha-1,6-glucosidase and 4-alpha-glucanotransferase)
- APC2 (APC regulator of Wnt signaling pathway 2)
- ARHGAP19 (Rho GTPase activating protein 19)
- ARHGAP22 (Rho GTPase activating protein 22)
- ASPH (aspartate beta-hydroxylase)
- ATP9A (ATPase phospholipid transporting 9A)
- BCAR3 (BCAR3 adaptor protein, NSP family member)
- CALU (calumenin)
- CD55 (CD55 molecule (Cromer blood group))
- CHP2 (calcineurin like EF-hand protein 2)
- CLCNKB (chloride voltage-gated channel Kb)
- COCH (cochlin)
- COL4A3 (collagen type IV alpha 3 chain)
- COLGALT2 (collagen beta(1-O)galactosyltransferase 2)
- CRADD (CARD and death domain containing adaptor protein)
- CRYGA (crystallin gamma A)
- CRYGC (crystallin gamma C)
- CYP2A6 (cytochrome P450 family 2 subfamily A member 6)
- DCAF11 (DDB1 and CUL4 associated factor 11)
- DPT (dermatopontin)
- DVL1 (dishevelled segment polarity protein 1)
- EPS8L2 (EPS8 signaling adaptor L2)
- ERAL1 (Era like 12S mitochondrial rRNA chaperone 1)
- FBXO41 (F-box protein 41)
- FBXO9 (F-box protein 9)
- FLJ42627 (uncharacterized LOC645644)
- HUS1 (HUS1 checkpoint clamp component)
- IGFBP1 (insulin like growth factor binding protein 1)
- IPO7 (importin 7)
- KCNQ2 (potassium voltage-gated channel subfamily Q member 2)
- KERA (keratocan)
- KIR2DS5 (killer cell immunoglobulin like receptor, two Ig domains and short cytoplasmic tail 5)
- LRP3 (LDL receptor related protein 3)
- NKAPD1 (NKAP domain containing 1)
- NOX4 (NADPH oxidase 4)
- NPAS2 (neuronal PAS domain protein 2)
- NPM1 (nucleophosmin 1)
- OGFRL1 (opioid growth factor receptor like 1)
- PAGR1 (PAXIP1 associated glutamate rich protein 1)
- PLCE1 (phospholipase C epsilon 1)
- PTPRC (protein tyrosine phosphatase receptor type C)
- RAP1GAP (RAP1 GTPase activating protein)
- SIRT3 (sirtuin 3)
- TAF4 (TATA-box binding protein associated factor 4)
- TANK (TRAF family member associated NFKB activator)
- WASHC3 (WASH complex subunit 3)
- XK (X-linked Kx blood group antigen, Kell and VPS13A binding protein)
- ZC3H7B (zinc finger CCCH-type containing 7B)
